Gene list: CPC006 MDST8 6H-bi 2536-10.0
Species: Homo sapiens
Database: Enrichr library LINCS L1000 Chem Pert
Set type: genes differentially expressed after treatment with a drug or compound
Resource: https://clue.io/

Up-regulated or higher (117):
AAK1, ADA, ADSL, AGRN, AKR1C1, ALAD, ALG12, ALMS1, ANKRD26, AOX1, APAF1, APBA1, APOC4, ARMC1, ART3, ASGR2, ATF4, ATP2A3, ATP2B2, ATP6V0A2, AURKAIP1, BAIAP2, BAP1, BBX, BCL7C,
BRD3OS, C1orf116, C2CD2L, CA6, CACTIN, CALD1, CAPN6, CASP10, CAV1, CCNC, CCND2, CD44, CDC40, CDC45, CDK6, CDS2, CHML, CHMP6, CLCA2, COL18A1, CREB1, CREBL2, CREM, CSGALNACT2, CYP3A43,
DAP, DHRS12, DLGAP2, DPT, DYRK2, EDEM3, EHD3, EI24, EIF2B3, ELF5, EN1, FAM174C, FCAR, FERMT2, GABBR1, GDI2, GFAP, GJB5, GNAI3, GOLGA1, GOLGB1, GP2, GPR22, GPR31, GPR37,
GPRASP3, H2BC4, HEMK1, HHLA1, HMOX2, IGHM, IL13RA1, INHBE, INKA2, KCNA2, KDM6A, MAIP1, MAP2K2, MAPKAPK2, MEIS3P1, MT1G, MTMR7, MYNN, NBR1, NCR3, NOTCH1, NPHS1, NPHS2, NSG2, ODR4,
P4HA2, P4HTM, PAGR1, PHGDH, PRKCQ, PSMG1, RAB3GAP2, RAD50, RETREG2, SDHAF3, SZRD1, TAF1A, TMEM97, TWF2, UBE2C, UTP25, XK

Down-regulated or lower (83):
- ACTL7A (actin like 7A)
- ACTR5 (actin related protein 5)
- ADCY2 (adenylate cyclase 2)
- ADGRE3 (adhesion G protein-coupled receptor E3)
- AIMP2 (aminoacyl tRNA synthetase complex interacting multifunctional protein 2)
- ALX3 (ALX homeobox 3)
- ANO10 (anoctamin 10)
- AP3D1 (adaptor related protein complex 3 subunit delta 1)
- APBB2 (amyloid beta precursor protein binding family B member 2)
- ARHGAP33 (Rho GTPase activating protein 33)
- ARIH2 (ariadne RBR E3 ubiquitin protein ligase 2)
- ARNT2 (aryl hydrocarbon receptor nuclear translocator 2)
- ASF1A (anti-silencing function 1A histone chaperone)
- ASPH (aspartate beta-hydroxylase)
- ATF1 (activating transcription factor 1)
- ATP6V1D (ATPase H+ transporting V1 subunit D)
- B4GALNT1 (beta-1,4-N-acetyl-galactosaminyltransferase 1)
- BCAT2 (branched chain amino acid transaminase 2)
- CAPN1 (calpain 1)
- CCDC33 (coiled-coil domain containing 33)
- CCDC40 (coiled-coil domain 40 molecular ruler complex subunit)
- CCHCR1 (coiled-coil alpha-helical rod protein 1)
- CD164 (CD164 molecule)
- CDX1 (caudal type homeobox 1)
- CISD1 (CDGSH iron sulfur domain 1)
- CLEC7A (C-type lectin domain containing 7A)
- CLTC (clathrin heavy chain)
- CUL9 (cullin 9)
- DIPK2B (divergent protein kinase domain 2B)
- DRAM1 (DNA damage regulated autophagy modulator 1)
- ECPAS (Ecm29 proteasome adaptor and scaffold)
- EID1 (EP300 interacting inhibitor of differentiation 1)
- EIF3M (eukaryotic translation initiation factor 3 subunit M)
- EIF4A1 (eukaryotic translation initiation factor 4A1)
- EIF5A (eukaryotic translation initiation factor 5A)
- ELF5 (E74 like ETS transcription factor 5)
- EPB41L1 (erythrocyte membrane protein band 4.1 like 1)
- FAM149B1 (family with sequence similarity 149 member B1)
- FGA (fibrinogen alpha chain)
- FGFR3 (fibroblast growth factor receptor 3)
- FGL1 (fibrinogen like 1)
- FOXG1 (forkhead box G1)
- FRMPD4 (FERM and PDZ domain containing 4)
- FTSJ1 (FtsJ RNA 2'-O-methyltransferase 1)
- GAPDH (glyceraldehyde-3-phosphate dehydrogenase)
- GATA3 (GATA binding protein 3)
- GNG11 (G protein subunit gamma 11)
- GNPDA1 (glucosamine-6-phosphate deaminase 1)
- GOSR2 (golgi SNAP receptor complex member 2)
- GUF1 (GTP binding elongation factor GUF1)
- HBB (hemoglobin subunit beta)
- HNRNPH3 (heterogeneous nuclear ribonucleoprotein H3)
- HSPA14 (heat shock protein family A (Hsp70) member 14)
- ID4 (inhibitor of DNA binding 4)
- IFNA14 (interferon alpha 14)
- IL16 (interleukin 16)
- ILF3 (interleukin enhancer binding factor 3)
- JMJD6 (jumonji domain containing 6, arginine demethylase and lysine hydroxylase)
- KAT8 (lysine acetyltransferase 8)
- KAZN (kazrin, periplakin interacting protein)
- KCNJ16 (potassium inwardly rectifying channel subfamily J member 16)
- KIAA0319L (KIAA0319 like)
- KIF2C (kinesin family member 2C)
- KNG1 (kininogen 1)
- KRT4 (keratin 4)
- LAG3 (lymphocyte activating 3)
- LOC1720
- MVB12B (multivesicular body subunit 12B)
- NCK2 (NCK adaptor protein 2)
- NPY (neuropeptide Y)
- NR3C1 (nuclear receptor subfamily 3 group C member 1)
- NRAS (NRAS proto-oncogene, GTPase)
- PDE4DIP (phosphodiesterase 4D interacting protein)
- PIGC (phosphatidylinositol glycan anchor biosynthesis class C)
- POLB (DNA polymerase beta)
- PPP1R16B (protein phosphatase 1 regulatory subunit 16B)
- PRL (prolactin)
- PRR15L (proline rich 15 like)
- RBKS (ribokinase)
- SMYD3 (SET and MYND domain containing 3)
- SYTL2 (synaptotagmin like 2)
- TP53BP1 (tumor protein p53 binding protein 1)
- XBP1 (X-box binding protein 1)
